Organism: Homo sapiens
Source: Enrichr library LINCS L1000 Chem Pert
Set type: genes differentially expressed after treatment with a drug or compound
Resource: https://clue.io/

Up-regulated or higher (81):
ABCC4, ACOX2, ADIRF, AGL, AMACR, ANKRD36B, ATMIN, BEX4, BHLHE41, BNIP3L, CFB, CHI3L1, COLEC12, COMP, CREBL2, CST1, DHCR24, ERBB3, FOXO4, GABARAPL1, GOLGA8A, GOLGA8B, GPR137B, GUSBP3, H2AC6,
H2BC5, HBP1, HEATR1, HP, HSD17B11, IDS, IDUA, IFITM1, IGFBP3, IRS2, ITGBL1, KRT18, KRT8, LDLR, LDOC1, LGALS3BP, LGALS8, LMBRD1, LOC100272216, MLPH, MME, NEAT1, NPIPB3, OGT, ORAI3,
P4HTM, PCMTD2, PDLIM5, PDZD2, PILRB, PLEKHA5, PNMA2, POLD4, PRKD1, PTGIS, PTN, SAT1, SCD, SELENOP, SEMA6A, SERINC5, SFRP4, SLC4A4, SPATA20, SPINT1, SST, SULT1A1, TARBP1, TLR4, TNFSF10,
TPP1, TWIST1, TXNIP, WDR45, ZKSCAN1, ZMIZ1

Down-regulated or lower (173):
CDK2, PCNA, HMGB2, TACC3, PCLAF, UBE2C, PTTG1, LRRC59, PLK1, PARP2, TRIP13, OIP5, DLGAP5, MYBL1, POLA2, CDCA4, VRK1, MYBL2, DNAJC9, TYMS, PSPH, DEPDC1, CENPM, MCM2, ZWINT,
CENPU, SPC25, CCNE2, RAD51, RFC3, DSCC1, HOXC6, TIMELESS, DHFR, POLE3, CKS1B, IL13RA2, AKR1C3, H4C3, CDC42, MELK, CDCA3, TPX2, PRIM1, RNASEH2A, HELLS, GINS1, EBP, CKS2, ODC1,
NUSAP1, MCM7, KPNA2, MYCBP, MKI67, YKT6, E2F8, NQO1, NCAPG, RANBP1, TMPO, LMNB1, DONSON, NCAPG2, GATA3, MAL, BUB1, CENPE, RAD51AP1, CDK1, FANCI, FANCG, BRCA1, RFC4, TUBB4B,
IMPA2, RRM2, BIRC5, GINS2, ELF5, CCNA2, RACGAP1, RRM1, GINS3, CDC6, ESPL1, TOP2A, KCNJ16, FBXO5, NCAPH, CCDC86, ANP32E, FOXM1, POLE2, MCM5, SMC4, CEP55, ORC6, SNAP25, SHCBP1,
MCM4, H2AZ1, CENPF, PLAC8, VDAC3, GTSE1, ASPM, ECT2, OLFM1, NRGN, TUBG1, SAC3D1, DDX39A, MCM6, HAT1, NDC80, LTF, RFC2, UBE2S, CCNB2, H2AX, IDH2, MCM10, DCK, NELL2,
ZWILCH, TSPAN13, TTK, CHEK2, CDKN3, EXO1, RFC5, KIF18B, CDCA8, HMMR, NFIB, PNP, DBF4, MAD2L1, CDC25A, DDIT4, KIF11, DIO1, TK1, PRC1, NEK2, CDC20, KIF20A, CXCL1, IL7R,
STMN1, NEMP1, HJURP, MCM3, KIF23, HSPA8, CENPA, PBK, DTL, SMC2, S100P, SKP2, FEN1, GINS4, KIF4A, EZH2, ATAD2, PLK4, IGL, ASF1B, APOBEC3B, KIF15, LSM4

Set: LJP006 LNCAP 24H-GDC-0941-10
